# TP63 (DataSet_01_326)

Organism: Homo sapiens
Source: KnockTF
Method: differential expression after knockdown or knockout of a transcription factor or cofactor; direction is not given

Most changed genes, in the source's order (499):
SYT14, ADH7, TP53AIP1, CXCL14, MYPN, PLAC8, EVI2B, SYTL2, CMKLR2, CA12, FOXP2, FBXO32, ADAM19, TPI1, SPTLC3, PRSS22, GOLGA7B, PALMD, CDA, MMP10, SNCA, CALB1, CLDN1, ACTBL2, GALNT7,
TMEM109, KMO, NTN4, GJB2, NCEH1, GJB6, PGM2L1, SLC6A9, CFHR1, RALGPS2, CYP1A1, KRT80, FRMD5, RPS27, TP63, RALGAPA1, TMED8, RBM47, TMPRSS4, PRKCH, DPH2, FUT8, ZNF443, TSPAN1, SLC24A3,
HBB, AP1S3, B4GALNT1, FLRT3, BBOX1, CA2, ANKRD22, SLC1A4, ITGB8, TDO2, DAPK1, GSDME, GRAMD1C, ACAA2, TPRXL, SNX30, KLHL4, TIMP2, IFNE, CLDN7, GPRC5A, GLRX, SDC1, PLAGL2, DUSP6,
NMRAL2P, CBLB, PPP4R4, TAF9B, STRC, CASP14, KLHDC1, IGFL4, KITLG, LYPD1, DENND1B, GPAT3, AMTN, KIF13B, IL6, EXOC6, STARD5, TM4SF19, GOLPH3L, SNORA75, ERI3, ARHGAP31, EDIL3, RHPN2, ABHD3,
TMPRSS13, ALDH1A3, SESN3, NRG1, ANXA3, SNORD15B, STK31, PDE5A, MMP7, FST, TSPAN5, PTPRB, RAB27A, DKK1, SLC1A3, WFDC5, NPR3, MIR31, AHNAK2, ITGB6, RHOBTB3, LOX, MYBL1, MPZL3, SYNE2,
TLR5, ZNF253, GPR157, LCA5, BPGM, TNFSF10, STEAP1, SLC16A2, AHNAK, BMP8B, STRADB, CAPN3, ARHGAP42, ATF6B, ZNF675, MACC1, LMO7, TMPRSS11E, MAFB, BIRC3, GRHL1, SLC44A3, PEAK1, CES1P1, PLEKHA7,
GCNT2, PLTP, SLC6A15, RSAD2, GRAMD2B, SDK2, IL1A, TACC2, SEMA3A, GFPT2, C1orf21, CYP21A2, DLK2, BCAM, STEAP4, MYO5C, PPARGC1A, GXYLT2, GPD2, AXL, NLRP1, HORMAD1, EPB41L1, ZFP36L2, ZC3HAV1L,
IGFBP2, IGFL1, TGFBR2, BMP4, CTH, ZNF91, DTX4, S100A2, KCTD11, CREB5, GPRC5B, SCARA3, SLC22A23, SCEL, RTKN2, HTR1D, ST3GAL5, TJP2, DUSP10, NT5E, SH3TC2, ANKRD52, CASP1, PUDP, LYPLA1,
HMGN5, DAB2IP, GEM, SAMD9L, PNLIPRP3, GPR160, BTRC, SHOC1, RPGRIP1L, ANK1, DSG1, C5orf34, CDHR1, PRR5L, SDSL, C16orf54, PDP1, RBKS, NBPF6, KIF20B, DENND5B, CHERP, SLC25A20, ZNF382, ZSWIM3,
SERPINB13, CYP2S1, TMEM144, CDC42EP3, CD101, FAM111B, ZNF714, PUS10, AKTIP, PKP4, PCTP, ARHGDIB, BTG2, CRISPLD2, MFSD2A, CFAP251, GABRE, CCL26, ZNF92, PPARD, VSIG1, ABCA1, LYPD5, EEF1A2, RNF122,
LETM2, CCL20, RAB27B, TSPAN7, ZNF850, FAM234B, STOX1, TSPAN15, PFKFB4, SIRPA, TGFB2, TEX9, ZNF717, RASSF5, CRISPLD1, INHBA, NFIA, TBC1D3P2, XCL1, ROCK1P1, PRLR, ADGRG6, GPR21, CYP2B6, FIGN,
LHFPL2, SNORA48, CCDC15, SLC27A2, INAVA, ZNF596, PTS, SERINC5, MOSPD1, SLC4A11, ID1, TMEM64, SLC29A1, GBP5, SUSD4, ARHGAP26, MIR492, AP1S2, SNORD94, ZMYM5, AP4S1, H1-1, PSG7, NACC2, CERCAM,
RNU11, GCH1, RBM8A, PEX13, SLC35D2, SLC16A12, AP1M2, BHLHE41, TRIM64B, ZDHHC2, SPA17, PTGS1, ZPLD1, SH3PXD2A, CFL2, LCN2, FAP, NEDD8, PDGFC, ATXN1, VPS13B, DHFR, DTWD2, MAGEB2, GM2A,
ZNF165, IL1R1, COL4A5, MIR15A, KRT75, GCA, SLC7A8, JCHAIN, EP400, LDB1, GULP1, PRSS23, ZNF488, LRRCC1, RAB38, DGKA, OR2A42, FEZ1, GALM, PRICKLE2, CPNE3, TRIM38, SLC2A12, ID3, EMP1,
DNM3, SLC39A8, TMEM100, FOXA1, PPP2R5B, PRKCQ, TMPRSS11D, CYP1B1, PRICKLE1, SORT1, VCF2, CASQ2, EFNB1, OXSR1, C11orf24, CAVIN3, ELFN2, PADI3, FAM171A1, IRS1, ATG16L1, DHRS3, NFE2L1, GAS2L3, GLIPR2,
RHEBL1, FMNL2, TJAP1, NEFM, CDS1, PML, FYB1, NECTIN1, SLC7A1, OR51B5, NUDT2, ARPIN-AP3S2, IL1B, PLGLB2, PPP1R3B, GLT8D2, ERGIC1, RASGEF1B, MR1, TLR3, MBOAT1, CLTRN, PTGS2, EPN3, WDR91,
ADAMTS5, IRAK1BP1, EPB41L2, SERPINB7, CMBL, MXRA7, AHCYL2, EGR1, KATNAL1, MINDY3, IGSF9, KCNJ5-AS1, LYRM2, PGPEP1, SNX2, TNS3, KIR2DL1, LPAR1, SNORA38B, OR10H1, EPAS1, ACP3, PLK2, TGFA, GPR176,
MIR99A, PLPPR2, ETNK1, CRYAB, SNORA71A, LMLN, ETV4, ATG4A, FGFBP1, GPR52, NID1, SNORD30, ANKRD1, SLC6A20, HYCC2, TADA2A, KYNU, RNF41, FAT4, H19, ADARB1, NFKBIZ, ARK2N, SH2D4A, ACADSB,
NECTIN3, ZNF283, NAMPT, NME7, STXBP5, CCDC80, HSD11B2, GNG11, DMGDH, TFAP2C, DKK3, RBM43, MBOAT2, FNIP2, PRR15, NRG4, POLH, VTI1B, SNORD104, OPN3, AREG, BDKRB1, ARHGAP18, NSF, ENTPD7,
TMEM270, FGF1, FUBP3, PIM2, MICAL2, MXRA5, VPS50, GNE, LYPLA2, ZNF506, COL27A1, AGPAT1, APOBEC3G, SLC44A2, CYP26B1, LIPA, PKP2, CTSF, TXNIP, SLC26A10P, CDCA8, COL4A6, ESYT1, ZMPSTE24
